Set: Mecillinam
Species: Homo sapiens
Database: Enrichr library LINCS L1000 Chem Pert Consensus Sigs
Set type: genes differentially expressed after treatment with a drug or compound
Resource: https://maayanlab.cloud/sigcom-lincs/#/Download

Up-regulated or higher (245):
GNAS MXRA7 AHCYL2 PTGDS BAX SEMA3A GEM PNMA8A CIAPIN1 CEACAM7 PRAME MBP NUCKS1 HEY1 PIGB ZMYND8 SLC11A2 CD40 HNRNPH1 NDN HOXA10 CDC42BPA HNRNPL PLA1A GTPBP3
SRPX PI3 RPL36AL AURKB EIF5 TAX1BP3 CCND3 CALCA C4BPA MOXD1 NBEAL2 PID1 TFPI2 BEX3 CRNN BPHL SCGB1D2 ATP6V1D CIRBP CIT CORO1A RNF144A ID4 CCDC47 IL13RA2
G3BP1 MTIF2 S100B TAF15 TCTN2 SCNN1B S100A7 C1R KANK2 GOLM1 MT1F ADCY7 HOPX MS4A1 EDNRA KLK10 KLHL21 IER3IP1 MKNK2 USP22 FAM111A DDX3Y STAB1 CALML3 SERPINB4
RARRES2 SPECC1L CXCL13 IGFBP4 SPRR1A CCL19 KLF6 AHNAK SELPLG THY1 FOXO1 SPRR2B ISLR HPGD GATAD2A PLEKHJ1 MT1X ACAT1 KRT14 NR2F1 RPA3 SPRR3 PDZD2 SEC11A AQP8
KLK13 SPINK5 SERPINB3 NFIB SCUBE2 CD81 NAV3 ELK3 OPHN1 ID1 ARHGEF6 NPY1R PMEL GFPT2 PLCE1 MT1H JPT1 PTCH1 EZR TCEAL9 HDGFL3 DHRS2 SLIT2 NR2F6 ARHGAP45
RDX PTX3 MBOAT7 SERPINB9 PEBP1 SFRP1 NAP1L1 SMC6 PRKAR2B CDC42SE1 UCHL1 GPM6B SLPI NFATC3 SMARCE1 EDNRB CHEK1 MEFV TWIST1 SLC20A1 DNAJC7 ITGB1BP1 MAL HSPD1 LMO3
DCBLD2 SPRR1B HP PDGFRA TYRP1 SLC26A2 JCHAIN MARCKS CRK VIM PDIA3 NEBL GOLPH3L RBPJ TUBB2B HAL PLAT LDHB EIF1AY TRA2A GNAI1 ST3GAL5 LMO4 CCL21 GLI2
ALOX5AP DEFB1 AUTS2 SRPX2 ZBTB38 S100A2 TGFB3 TCP1 SNU13 NUTF2 ARPC1B CH25H FGG CRCT1 MT1G PPIF FGA ANXA1 MATN2 C7 DARS2 FGL1 CDC25A PTN KRT5
PABPC3 STUB1 MT1HL1 ACOT7 SPINK1 PCDH9 ID3 PRKCA TMT1A UGT2B17 FUS PEG3 APOD CHP1 CLCA4 ARHGEF40 MS4A12 RPAIN YWHAB MYH10 CASP2 GGH CACYBP SLC35G2 ATP2B4
BTG3 FABP5 KDM5D ZFP36L1 HNRNPA0 CXCL1 CYP4B1 PLP1 COL14A1 GLTP SHCBP1 RHCG HSD17B2 LIF SPP1 HEATR1 SLITRK5 MALL SFTPA2 NUP85

Down-regulated or lower (248):
ETNK1, SULT1A1, LDB3, TENM1, PLCB1, AIMP1, PDLIM3, MPP1, MTRR, OAS3, ANXA3, MAGEH1, S100A8, OSR2, RTN2, PMM2, DNTT, EFR3A, RNF128, OLFM4, AOPEP, TVP23B, IDH2, KIAA0753, PLAAT4,
ATP2A1, STAM, ITGAE, BCL2L1, SPRY1, MYL2, GCLC, SLC25A4, CITED2, CASQ1, HERC6, LOX, GRIA2, ADA, HK2, CXCL11, FRMD4B, MX1, FOSB, HSPB3, GATA6, HLA-F, SLC1A3, TTN, ASAP2,
REG1A, UBE3C, LGALS3, EPCAM, SH3YL1, TNNI2, ADCY9, TUBB6, CCN2, MSRB1, ANPEP, NR4A2, KRT19, PLGRKT, DPP4, DES, AGL, FOS, SLC30A5, PIR, PHACTR2, TPM2, SLC25A46, CFB, ST6GALNAC5,
CSTA, MYOZ2, MB, IFI30, MAPK13, ACTC1, TOB1, BIK, HSPB7, INSIG2, CHST15, TYROBP, SMPDL3A, S100P, TNNC2, ARHGEF3, CEMIP, IFITM1, SIAH2, SAT1, CCL20, SELENOT, MYBPC1, E2F2, CKM,
POSTN, ZBTB18, KLHL41, TMEM135, FBP1, CDS1, SLC7A5, VLDLR, TGFBI, HLA-A, MAPK6, MYOF, SVIL, DIXDC1, AHSP, IFIT1, COL6A3, TNNT1, HUWE1, SMPX, STAT1, AZGP1, IFI27, TFRC, PDE4DIP,
ARPP19, SCML1, BECN1, MYH2, TMEM158, PRDX2, AGR2, CRABP2, DEFA6, FKBP14, CARD10, HACD1, CCDC86, NQO1, ALAS2, MMP12, EOGT, ACTA1, SPEG, MYOM1, CDK6, LYZ, RGS2, SMC1A, COMP,
CA2, YIF1A, PROM1, BZW2, CA11, EIF2S3, TPM3, MYOT, HBD, PDLIM1, ATP6V1G1, NELL2, MN1, KLHDC3, ARID4B, CXCL10, PLIN2, AKR1C3, ADM, MYO6, CTSZ, SLC31A2, HBB, RYR1, PLA2G2A,
DEFA5, ASS1, GOLGA4, STK26, AMDHD2, IFNG, IFI44, APOC2, IFRD2, ATXN1, PARP12, LGR5, GRK5, CSRP3, IPO13, LGMN, MACROD1, JUNB, VPS13C, MMP1, REG1B, TMC5, MAPKAPK5, COL1A2, VEGFA,
ABHD4, RNF6, CCN3, CDC20, IL32, TPD52L1, CDH3, HERPUD1, KRT18, ATF3, ISG15, TFF1, SPINT2, GATA3, RETREG1, PLN, CTSH, ACTN2, REG3A, MYL1, ACP5, PPP3CB, SAR1B, INSIG1, PDHX,
CD74, FHL1, GSDMB, ST18, SLC4A1, VNN1, PKM, MTTP, MFAP5, AHR, COX7A1, MDK, TNNI1, FXYD3, SLN, CHN2, SLC6A8, GLRX, HLA-B, DHRS3, GALNT6, MYL6B, BPGM
